Organism: Homo sapiens
Source: Enrichr library LINCS L1000 Chem Pert Consensus Sigs
Set type: genes differentially expressed after treatment with a drug or compound
Resource: https://maayanlab.cloud/sigcom-lincs/#/Download

Up-regulated or higher (245):
CTSH, SELL, ALCAM, FBXO11, TXNIP, CYP1B1, SLAMF7, HMG20B, POLR2L, MYOZ1, SFTPA2, OXTR, SFTPB, PPP1R3C, ENPP4, SPIN1, CIT, ST3GAL5, LYVE1, IER5, SMPX, ADAM9, FCGR2C, EZR, MRPS16,
CHST15, CUTC, PER3, MAMLD1, TPM3, AMPD1, GATA6, THBD, PLAC8, F8, OLFML3, C4BPA, GYPC, CHSY1, ITGA4, GGCT, RPRD1A, CEMIP, TFPI, EIF1AY, IRS1, SOAT1, EREG, DNAJA3, AREG,
CTNNA2, GPRC5A, CX3CR1, CD36, SLN, EFEMP1, TSC22D2, TM9SF3, LAMP3, VEGFC, KDM5D, MYOT, CYP1A2, ADGRG6, THBS2, BTG3, AHR, HELLS, KCNN4, CLEC2B, ACSL5, SFTPC, HLA-DQA1, CDK12, FXYD3,
ALDH3A2, IFIT5, AUNIP, PRKDC, KAZN, TOX, COQ8A, MYL2, RAB11FIP2, FMO4, DKK1, FZD10, CASQ1, GPNMB, TIMP3, ARMCX6, SDC1, ADCY7, SLC16A7, CKM, COL11A1, DNMBP, LMO2, COX5B, ACTN2,
STAR, SERTAD2, TXNDC9, PLAUR, MUC5B, CXCL12, EFNB2, AMOTL2, ARIH1, TTN, KLF10, BMI1, KLHL21, INPP4B, MYBPC1, VNN1, UBAP2, CD40, DHCR24, FMR1, AKR1C3, NR1D2, USP13, YTHDF2, USP25,
DOK5, LY96, CAV1, EAF2, MYOZ2, MOXD1, PTGER4, SPINK5, TSPAN7, SCAF4, PAPSS2, MT2A, BCAR3, ZEB2, NR3C1, GALNT10, PRKCQ, SIK1, MYL1, FGF9, HIPK3, MYH2, ADH1B, HAMP, RAB29,
LMO3, KRT7, LMNB1, INSR, TSPAN4, AP1S2, DUT, PLXNC1, GIMAP4, IFIT2, SHCBP1, DAAM2, EGR3, CSRP3, GPRC5B, DHFR, S100A7, NAV2, FAM3C, SAP30, RDX, DKK2, RCAN2, SYNM, ERAP1,
THOC7, PSIP1, LEPR, ADGRF5, MEF2C, SERPING1, TACSTD2, PTH2R, SUCO, KLHL41, TNNC2, C2CD2, PDE4DIP, CD200, EPB41L4B, CTSE, SRPX, SERPINB2, SAMSN1, AKR1C2, NUDT21, GLS, COX6B1, PPL, AKR7A2,
CD55, AKR7A3, PRDX1, RIF1, MTMR11, CXCL2, ACOX2, TKTL1, MEF2A, MACF1, TNNT1, TTF2, CLIC5, SPINK2, CTBS, TGFA, LAMA3, DPYD, LYPLA1, ACSL4, HDAC9, SRD5A1, HPGD, CR2, POLR2I,
NEK7, PDP1, DAAM1, S100A8, TEAD1, ACTA1, FLI1, ABCA1, EFHD1, DDX3Y, E2F8, KCTD12, PLS3, CXCL14, ABHD6, CHST11, EMX2, TNNI1, TLR4, TIMM9

Down-regulated or lower (248):
ABCB1, ACTG2, ADD3, ADGRE5, AGR2, AGT, ALDH3A1, ANGPT2, APOA1, ARG1, ARHGAP6, ARPC1B, ASNS, ASRGL1, ATP6V1D, ATP9A, AUTS2, BAD, BBOX1, BCAM, BCL3, BPGM, BUD31, CA12, CACNA2D2,
CASP3, CCDC86, CCL18, CCND2, CD9, CDC20, CDC42EP4, CDR2L, CEP57, CFTR, CHGB, CHMP4A, CHST2, CLDN1, CLGN, CNN1, CNN3, COBL, COG5, COL16A1, COL6A2, COL9A3, COXFA4L2, CPA3, CPM,
CRK, CRY1, CSRP2, CST3, CTSB, CTSS, CXCL5, CXCL6, CYFIP2, DDIT3, DEFA4, DIXDC1, DLD, DMTN, DNMT3A, DPP6, DPYSL4, E2F2, EFHD2, EIF5A, EXOC7, EYA2, FABP5, FGFR3, FILIP1L,
FIS1, FOXC1, GABRP, GAS1, GAS6, GGA3, GNB2, GNG11, GNLY, GOLT1B, GPM6B, GPRC5C, GRIA2, GSTK1, GUCY1A1, HAT1, HAUS2, HBD, HBP1, HGS, HLA-DMB, HMOX1, HOXB2, HP, HSPA8,
IGFBP4, INPP5A, ITGA6, ITGB1BP1, JAM3, JPT1, KCND3, KCNJ16, KCNK3, KRT14, LCN2, LGALS1, LGALS2, LIMA1, LITAF, LRRN3, LTB, LTF, LUM, LXN, LY6D, MAP7, MAP9, MATN2, MCM7,
MDK, ME3, MGP, MICALL1, MMD, MME, MMP10, MMP12, MMP3, MPO, MPPED2, MRPL58, MRPS7, MSMB, MSX1, MYLK, MYRF, NAGK, NARF, NBEA, NECTIN2, NEFH, NHERF1, NPIPA1, NPTN,
NT5C, NTS, NUP85, NUSAP1, OLFM4, OSBPL8, PCDH9, PDZK1IP1, PFKL, PGAM1, PI3, PIGR, PIM1, PITPNA, PKM, PLBD1, PNMA8A, PON2, POU4F1, PPOX, PRDX2, PRPSAP1, PSD3, PTN, PXDN,
RARRES1, RBM34, RELB, RGCC, RGS5, RNF167, S100A12, SDC2, SDCBP, SELENOP, SERINC5, SERPINA1, SERPINA3, SERPINB3, SERPINB4, SERPINB6, SFRP1, SFRP4, SGCE, SLC24A3, SLC2A3, SLC38A1, SLC3A1, SLC44A4, SLC7A7,
SLPI, SMTN, SNAP25, SNCAIP, SNRNP70, SOD2, SORBS3, SORD, SOX9, SPATA20, STC1, STEAP1, STX18, SYT1, TAGLN, TARP, TBL1X, TBX3, TCIRG1, TCN1, TF, TFRC, TGFBI, TGFBR2, TGIF1,
TGM2, TM4SF1, TMEM158, TMEM94, TMPRSS2, TNFAIP2, TTYH1, UBE2G2, UCHL1, UCP2, VAV3, VEGFA, VPS16, VTCN1, WAC, WSB2, YME1L1, ZKSCAN1, ZNF160, ZNF586, ZNF91, ZSCAN18, ZYX

Gene set: Naringeninic-Acid
